Gene list: Ebastine-2000 mg/kg in Water-Rat-Heart-3d
Species: Rattus norvegicus
Database: Enrichr library DrugMatrix
Set type: genes differentially expressed in rat or human cells and tissues after a compound
Resource: https://ntp.niehs.nih.gov/drugmatrix/

Up-regulated or higher (302):
Abra, Acadl, Acadm, Acox1, Actr10, Adamts1, Adprhl1, Afg3l2, Aifm1, Ak3, Akt2, Alas1, Alpk3, Amfr, Anapc5, Ankmy2, Ankrd10, Ankrd13c, Apoe, Arl8b, As3mt, Atf3, Atp1b1, Atp5f1a, Atp5mf,
Atp5po, Atp6v1f, Bag3, Bckdhb, Bfar, Btg2, Bud31, Bzw2, C1h19orf81, Calm2, Calm3, Ccdc141, Cd36, Cd63, Cdkn1a, Cdv3l1, Cebpd, Cept1, Cert1, Chchd3, Chrac1, Churc1, Cidea, Ckm, Clpx,
Cmc1, Cnot10, Cops6, Coq10a, Coq3, Cox10, Cox5a, Cox8b, Cpt1b, Crat, Crem, Cryab, Cs, Csrp3, Cyp2e1, Dars1, Dcn, Decr1, Dennd5a, Depp1, Dlat, Dmac2, Dnajc8, Dsp, Dstn,
Dusp11, Dusp2, Dyrk2, Ece1, Egln1, Ehd1, Eif3h, Emc10, Ephx2, Esam, Etf1, Etnk1, Exosc4, Fabp4, Fahd2a, Fam162a, Fgf9, Fh, Fhl1, Fmo5, Folr1, Fth1, Gabarap, Gclm, Gga3,
Gja1, Glod5, Glul, Golga7, Gpc1, Gpha2, Gpihbp1, Gpnmb, Gripap1, Grpel1, Hadh, Hadhb, Herpud1, HIAT1, Hibadh, Hnrnpk, Hnrnpm, Hspb7, Hspb8, Hspe1, Ifngr1, Ifrd1, Inha, Inpp5b, Irf7,
Ivns1abp, Jade1, Kank1, Kat2b, Kcna2, Kcnk3, Kdelr1, Kdelr2, Khdc4, Kiaa1191, Klc1, Lage3, Lamp2, Lamtor2, Ldhal1, Ldhb, Lmcd1, LOC100910973, LOC120101643, LOC494529, LOC685548, LOC690109, Lrrc4b, Ltap1, Luc7l2,
Macrod1, Mdh1, Mdh2, Me3, Mfn2, Mgp, Mif, Mlycd, Mpc1, Mpdu1, Mrpl27, Mrps15, Mtus1, Myl3, Napg, Ndel1, Ndufa3, Ndufa5, Ndufb5, Ndufb7, Ndufs2, Ndufs6, Ndufs7, Ndufv2, Nfe2l1,
Nme2, Nnt, Nol3, Nomo1, Nop53, Npepl1, Nrbp2, Nudt4, Nudt7, Oas1k, Obscn, Oxr1, Pabir1, Park7, Pbld1, Pccb, Pde4dip, Pdk2, Pdk4, Pdlim1, Pdlim3, Penk, Per1, Perp, Pfdn2,
Phlda1, Pitrm1, Plaat3, Pln, Pmpca, Pnpla2, Pnrc1, Poglut3, Polr2f, Ppfibp1, Ppm1a, Ppp1r12c, Ppp1r3c, Ppp2ca, Prdx2, Prodh1, Psma2, Psma4, Psma6, Psmc5, Psmd2, Ptcd3, Ptpn11, Qki, Raly,
Rbm39, Retreg1, Retsat, RGD1564906, Rita1, Rmnd5a, Rnasek, Rnf10, Rpl23, Rpl6, Rps6, Rps8, Rreb1, Rrp7a, Rtl8a, Rtn1, Rxrg, S100a9, Sap30bp, Scn1b, Scn7a, Selenbp1, Sesn1, Sh2d3c, Sik1,
Slc25a3, Slc25a30, Slc4a1ap, Slc7a12, Slco2b1, Snrpel1, Sod1, Sod2, Son, Sorbs1, Spop, Stard7, Stx4, Suclg1, Sult1a1, Sumo3, Tbc1d22b, Tcp11l2, Tfam, Tgoln2, Timp4, Tle5, Tln2, Tmem134, Tmem82,
Tnfsf12, Tnni3, Tns1, Tob2, Tpd52l1, Trappc13, Tsc22d3, Ttn, Txlnb, Txn1, Txndc12, Txnip, Ube2j2, Ubr5, Ucp2, Ugp2, Uqcrh, Urod, Use1, Vdac2, Vdac3, Vegfa, Wbp1l, Wdr13, Ybx1,
Ypel3, Zfand6

Down-regulated or lower (298):
Abhd18, Acaa2, Acad8, Acadvl, Acta1, Acta2, Actn2, Adam15, Adamts9, Adamtsl4, Adora3, Adra1b, Agl, Ahdc1, Akr1a1, Akt1, Alas2, Ankrd9, Anp32e, Aoc3, Apln, Apoo, Araf, Arhgap21, Arid2,
Atp5f1c, Atp5f1d, Atp5mc1, Atp5mc2, Atp6v1c1, Baat, Babam2, Bach1, Banf1, Bckdk, Bhlhe41, Bloc1s2, Bola3, Bsg, C18h18orf32, C1qbp, Canx, Capn15, Casq1, Casq2, Cav1, Cavin1, Cavin3, Ccnd2, Ccng1,
Cd1d1, Cdc42, Cep85, Chd4, Chst10, Ciao2b, Cib1, Cisd1, Coa5, Col5a1, Col5a3, Col6a1, Col6a3, Copb2, Cops9, Cox14, Cox6a2, Cox7b, Cpd, Csde1, Cstb, Ctbp1, Cxxc5, Cycs, Cyp4b1,
Ddit4l, Ddx6, Derl1, Dlc1, Dnajc15, Doc2g, Dram2, Dus1l, Dync1li2, Eef1b2, Egln3, Ehd2, Ehd4, Eif2s1, Eif4a1, Eif5, Eln, Etfb, Eva1b, Faap24, Fads3, Fam120a, Fech, Fhl2, Foxa3,
G0s2, Gadd45a, Gask1b, Gatad2b, Gda, Gfm1, Gnb1, Gpx3, Hacd1, Hand1, Hbs1l, Hcfc1r1, Hhatl, Higd2a, Hk1, Hmga2, Hmgn1, Hnrnpa1, Hopx, Hprt1, Hspa5, Hspa8, Hspb3, Hspb6, Htra1,
Ibsp, Id3, Igfbp5, Inhbe, Iqsec2, Irx4, Isg20l1, Itga7, Itgb1bp2, Itm2c, Jup, Kansl2, Khk, Pnp, Kmt2b, Kmt5c, Lama4, Lamtor1, Laptm4b, Ldha, Lix1l, Lman1, Lmod2, LOC100125365, Ltbp4,
Mag, Map2k1, Mbd3, Mcee, Mfap5, Mgat3, Mlip, Mmp15, Mmp2, Mrfap1, Mrpl17, Mrpl28, Mrpl41, Mrps18b, Mrps23, Mrps5, Mrps7, Mrps9, Mtch2, Myadm, Mybpc3, Nap1l4, Ndufaf8, Ndufb8, Nid2,
Nlgn2, Nptxr, Nrep, Odc1, Pacsin2, Papss1, Pcmtd2, Pcsk6, Pcsk7, Pecr, Pfdn1, Pgap6, Pgk1, Pgm5, Phldb1, Pitpnb, Pkig, Pklr, Pkp2, Plcg1, Plec, Plekhg5, Plk2, Plpp3, Plpp7,
Plxnd1, Pmp22, Pmvk, Pole4, Popdc2, Ppa1, Ppif, Ppp1r14c, Ppp1r18, Ppp1r9b, Prpf6, Prph, Prpsap2, Psmb7, Psmd11, Psme1, Ptgis, Pts, Rangrf, Rarres2, Rasa1, Rasl10b, Rbpms2, Rcan2, Rere,
Rexo2, RGD1561181, Rnf114, Rpl10, Rpl10a, Rpl29, Rpl39, Rps11, Rps15, Rps19, Rps20, Rps3a, Rrad, Rraga, Rras2, S100a16, Sar1b, Sdhb, Selenow, Septin2, Septin4, Serpinh1, Sert1, Sh3bgr, Shank3,
Slc25a4, Slc38a2, Slc6a18, Slc6a8, Sln, Smad5, Smpd1, Snw1, Sorbs2, Sparcl1, Spink8, Src, Dst, Tacr1, Tagln2, Tceal8, Tfrc, Tln1, Tmcc2, Tmed2, Tmem126a, Tmem14c, Tnfrsf12a, Tpm4, Trak2,
Trim72, Tsc22d1, Ttc13, Tuba1b, Tubb4b, Tubb5, Ube2z, Unc119, Uqcc1, Uqcc2, Uqcrc2, Uso1, Usp2, Uxt, Vim, Vps29, Wdr83os, Wipf3, Xirp1, Ywhag, Ywhah, Zeb1, Zfp36l1
